# E2f2 KD mouse GSE24594 sample 474

Organism: Mus musculus
Source: Enrichr library Gene Perturbations from GEO
Set type: genes differentially expressed after knockdown, knockout, mutation or overexpression of the named gene
Resource: http://www.ncbi.nlm.nih.gov/geo/

Up-regulated or higher (300):
Eno1b, Coq7, Rpl13a, Cyp2f2, Cox5a, Psma6, Krt18, Golph3, Scgb1b27, Ly6c1, Cldn8, H2-D1, Rpl34, H2bc13, Ltf, Cox6c, Nap1l1, Eif3c, Pcbp2, Eif3f, C4b, Hnrnpd, Topbp1, Ero1a, Igkv6-23,
Cacybp, Itm2b, Hba-a2, Slpi, Krt8, Scgb2b27, Ctsh, Rpl37rt, Mrto4, Rps23, Cyc1, Ubald2, Cct6a, Tgfb3, Hspd1, Eif5a, Gm12191, Hbb-b1, Gsta4, Sap30, Snx17, Psme2, Gm11847, Jchain, Rpl19,
Eif3i, Psmd12, Zfp622, Tmem176a, Rab25, Hnrnpa1, Btf3, Lrrc59, Cdc50b, Lap3, Polr1d, Isg15, Btg1, Stat1, Krt19, B2m, Hspb1, H2ac23, Nsun2, Ubb-ps, Apoe, Rpl17-ps10, Rsl1d1, H3f3b, Atp5mc2,
Rps5, Cnmd, Tubb5, LOC100503055, Dcn, Eppk1, Ifi202b, Dcaf13, Ly6a, Igtp, Ccnb1, Ltbp3, Gpx4, Tfpi2, Tmsb4x, Isyna1, Rsad2, Dazap2, Scd1, Ddx1, Wap, Cldn3, Ifi47, Mif, Gdpd3,
Ndrg1, Mt1, Atp5f1b, Gm16136, Sub1, Park7, Mettl9, Capzb, Emc2, Rplp0, Prtn3, Tmem176b, Ppia, Cst3, Fads1, Egln3, Ets2, Rpl23a, Gja1, Mcm6, Saa1, Lgals3bp, Anxa1, Npm1, Actg1,
Gm9222, Ncald, Mt2, Nudt4, Dap3, Tes, Psma5, H2az1, Med30, Iigp1, Parp9, Oaz1, Clic4, 2700079J08Rik, Rpl7, Oasl2, Oas1a, Ndufb9, Gas5, Cdt1, BC094435, Ctnnb1, Ipo7, Sat1, Ifitm3,
Mfge8, Csrp1, Clk1, Ranbp1, H2-L, Basp1, Tuba1a, Ruvbl2, Cops3, Rhoq, Sypl1, Smpdl3b, Ccni, Itga6, Bglap2, Vps28, Tars1, H1f0, F2r, Ifit2, Tuba1b, Tipin, Taf9, Usp18, Rpl14-ps1,
Eif4a1, Tgtp1, Selenop, Samm50, Polr2k, Eef2, Rpl22l1, Hmgn2-ps1, Eif3e, Actr3, Impdh2, Mcm7, Pabpc1, Cdc20, Rpl27a, Rpl11, 2310065H11Rik, Csn2, Paip2, Cd52, Met, Trps1, Cav1, Smarcd2, Fbl,
Degs1, Nfkbia, Lgals9, Zfp706, Nhp2, Slc25a5, Pink1, Myc, Slc38a2, Acot1, Mdh2, Cct2, Ptma, Ifit1, Chchd2l2, Tbrg1, Rtp4, Slc15a2, Ebag9, Postn, Cyrib, Atp1b3, Psmb8, Eif3d, Eif3g,
H2-K1, Rps16-ps2, Rpl4, Mrpl30, Rpl7a, Vpreb1a, Ubr5, Gm5643, Brix1, Bnip3, C1qbp, Igh-VJ558, Igfbp2, Magoh, Gpr15lg, Actb, Csprs, Cfd, Saa2, Eif3h, Nedd4, Atxn10, F630007L15Rik, Cct5, Cdc42,
Gdi2, Ccn2, Gm12508, Gbp3, Igkv8-30, Rad21, Ca3, Wfdc18, Snhg6, Prmt1, Rpl8, Cbr2, Xrcc6, Bex1, Gbp2, Pdlim3, C1qb, Psmb9, Rbm3, Prdx6, Cd164, Morf4l1, Tob1, Paics, Txndc12,
Rb1, Oas2, Eif4b, Tagln2, Glycam1, Rpl36al, Rpl36a, Snrpe, Nedd8, Bst2, Slc38a1, Ceacam1, Hsp90ab1, Rpl3, Csn1s2a, Cxcl10, Hsp90aa1, Fam91a1, Snu13, Idh3g, Slc6a15, Serp1, Rpl31-ps17, Rpl6, Cxcl9

Down-regulated or lower (300):
2210419D22Rik, A2m, Abcg2, Abhd5, Acat1, Acsl5, Akap12, Akr1b1, Akt1, Ank, Anxa4, Anxa5, Ap3s1, Aqp5, Arl6ip5, Arpc2, Atp5mf, Atp5mk, Atp6ap1, Atp6v1c2, Atp6v1f, Atp6v1g1, Aup1, Bag1, Bhlhe40,
Bid, Bkgd, Brk1, C1qa, Ca6, Calm1, Calr, Calu, Capg, Capza1, Capza2, Cat, Ccdc142, Ccnb1ip1, Ccng1, Cct7, Cd14, Cd9, Cdkn2b, Cebpb, Chchd4, Chi3l1, Chn2, Chordc1, Cidea,
Cldn10, Clu, Cmas, Cnbp, Col18a1, Col4a1, Col6a3, Col9a1, Comp, Coxfa4, Cpe, Creg1, Crip1, Csn1s1, Csn1s2b, Csn3, Cst5, Ctps1, Ctsc, Ctsd, Ctsl, Cul1, Ddit4, Dennd11, Dnajc8,
Dusp6, Dynll1, Eef1g, Egr1, Ei24, Eif2s3x, Ell2, Elob, Emc3, Emg1, Emp1, Epcam, Eras, Erdr1x, Etfrf1, Etnk1, F13a1, Fabp3, Fam3c, Fasn, Fblim1, Fbln2, Fkbp9, Fn1, Folr1,
Fth1, Ftl1, G0s2, Gadd45a, Gars1, Gldc, Cycs, Gm12481, GM19558, Gm19579, Gm2897, Gm4076, Gm5526, Gm6788, Gm8225, Gng12, Golga7, Gpnmb, Gpx1, Hibadh, Hk2, Hnrnpa2b1, Hnrnpf, Homer2, Hp,
Hsd17b4, Hsp90b1, Hspa5, Htra2, Id2, Idi1, Ier3, Igf2r, Igfbp3, Irx2, Jagn1, Kcnn4, Kdelr1, Klk1, Klk6, Kpna2, Kras, Krt79, Lamp1, Ldhb, Lgals1, Lgals3, Lilrb4a, LOC100504949, Lpo,
Lrg1, Lrrc58, Lsm3, Lsm8, Luc7l2, Lyz1, Lyz2, M6pr, Mad2l1, Manf, Marcks, Mat2a, Mcfd2, Mdfic, Mgp, Mgst1, Mlec, Mlf2, Mmp12, Mogs, Mrps35, Pip, Mtap, Psap, Mtm1,
Mtpn, Muc15, Mucl1, Mycbp2, Myl6, Ndfip1, Ndufa2, Ndufa5, Ndufa9, Ndufb10, Ndufb2, Ndufs2, Ndufv2, Niban2, Nme2, Nop10, Nop2, Nucb2, Pcbp1, Pdcd4, Pdia3, Pgd, Pglyrp1, Phb2, Phlda1,
Pigr, Pkm, Pla2g7, Pnrc2, Ppib, Ppp4r2, Prdx1, Ptcd3, Pygl, Rab5if, Rab7, Rack1, Rbck1, Rbp1, Reep6, Rhob, Rmnd5a, Rnf149, Romo1, Rpa3, Rpia, Rpl17-ps9, Rpl31, Rpl35, Rplp2,
Rpn1, Rps10, Rps11, Rps12, Rps15a, Rps20, Rps27l, Rps27rt, Rps3, Rps6ka1, Rps8, Rrm2, Rtn3, S100a4, S100a6, Scarb2, Scd2, Sdc1, Sec11c, Sec13, Sec61a1, Sem1, Serbp1, Serpine2, Sftpd,
Sgk1, Spp1, Shf, Siva1, Skap2, Slc12a2, Slc29a1, Slc3a2, Slc7a5, Snord47, Snrnp27, Snrpg, Xdh, Spcs3, Sptan1, Srrm2, Ssbp1, Ssr3, Stmp1, Sulf2, Tax1bp1, Tbca, Thrsp, Timcc, Tkt,
Tma7, Tmem165, Tmsb10, Tnc, Tnfrsf1a, Tomm6, Top1, Lcp1, Tpi1, Tra2a, Trim27, Trp53inp2, Tubb6, Ubc, Ucp2, Uqcrb, Usp39, Vamp8, Vim, Vkorc1, Wdr6, Wnk1, Xist, Ybx3, Ywhab

Study: GSE24594
